Gene list: MTOR
Species: Homo sapiens
Database: Harmonizome dataset LINCS L1000 CMAP CRISPR Knockout Consensus Signatures
Description: mechanistic target of rapamycin (serine/threonine kinase). The protein encoded by this gene belongs to a family of phosphatidylinositol kinase-related kinases. These kinases mediate cellular responses to stresses such as DNA damage and nutrient deprivation. This protein acts as the target for the cell-cycle arrest and immunosuppressive effects of the FKBP12-rapamycin complex. The ANGPTL7 gene is located in an intron of this gene. [provided by RefSeq, Sep 2008] (NCBI Entrez Gene Database, 2475)
Link: https://ncbi.nlm.nih.gov/gene/2475
Set type: gene perturbation
Association: gene-gene associations by differential expression of gene A following perturbation of gene B
Measurement: gene expression by L1000 assay

Increased expression (249):
ALCAM, MT1F, KRT5, RPS4Y1, MT1G, MT1E, MT1H, MT1X, MT1HL1, KRT14, IL1R1, THBS2, CXCL12, GNAS, FEZ1, SRPX, MX1, TUBA1A, GPR137B, DEFB1, SEMA5A, TACSTD2, LGALS1, CHEK2, PAPSS2,
LY75, CYP4B1, C3, LAMP3, IFI27, LAMP5, FN1, ELF3, MT2A, IKBKE, NNMT, CSTA, MGLL, BICC1, DIPK1A, KRT6B, PUF60, RUNX3, CD36, ABCC5, GSTP1, VCAN, CRYBG1, SLC4A4, KRT6A,
CDH6, CES1, TRIM22, TNIP1, CDH1, LBH, SERPINE2, LAMC2, LPAR1, RFTN1, BLNK, UCHL1, AHR, TYRP1, CRIP1, SORBS3, GREM1, C1orf115, LSM5, WNT5A, GATM, TGFBI, ABCA8, AMIGO2, AKT3,
TM9SF3, SWAP70, SLC18A1, MSMB, LAT2, MME, TP63, DNAJB2, GOLGA8H, BGN, SFTPA2, PDCD4, PABPC4, CCL21, TCF7, CREB3L1, ELOVL1, SRGN, PPP1R3C, IER5, NT5E, TRIM29, RRAS2, PROM1, SGK1,
PBLD, TNFAIP3, SPIB, UGT2B28, SFN, SP110, TOR3A, CLEC11A, IGFBP2, LMCD1, SCPEP1, GPX2, ELF5, MRC2, JCHAIN, SFTPC, NDRG2, PDGFC, HMGCS2, ARPC1B, IPO13, CCL19, NLRP2, UBE2L6, PBX3,
MS4A1, CAST, ISLR, CYP27A1, SFXN3, CALML3, PDGFRA, TLE4, ECM1, ZFP36L2, MMP1, CCND3, SIK1, VPS41, TRIM8, PADI2, LTBP2, FABP5, THBS1, AQP1, OLFML3, FSCN1, NETO2, ARHGEF40, TP53I3,
HOPX, ACAA1, TSPO, TGM2, ZMAT3, HEY1, DTX4, DKK3, CCL22, FLT3, XYLT1, LIMS1, ALDH3B1, SKAP2, MVP, ST14, ORAI3, KCNJ2, CD52, MXRA5, RAB29, COL5A2, LXN, PTHLH, SCGB2A1,
SLC35E3, CD81, SASH1, PRAME, CDKN1A, EEF1D, GALC, KLF4, COPZ2, CDH3, C4BPA, DDB2, MICAL1, ADAMTS1, CYP27B1, HEATR1, PLAAT3, RASSF2, RECK, CTSD, CH25H, CLDN5, PLEKHA5, STC2, CRABP1,
CA2, CYB5R2, WDR13, PENK, GPX7, RCAN1, FGL1, SDC1, BCAS1, ANXA1, TNFSF10, ARMCX2, RTN1, C1orf54, IRF6, HOXB2, PIP4K2C, COL1A1, AHNAK2, ARPC4, IGSF3, OXTR, ACVR2A, DPYSL3, FMO4,
ADAT1, QPCT, SPINK2, SEMA3C, NTRK2, WDTC1, EGR3, SYT17, TCTN1, CXCL14, ELK3, DNASE1L3, DCT, SCGB1A1, TFPI2, HSPA1A, UGT2B15, INHBA, PAMR1, ASRGL1, KRT15, NCALD, PARN, MYH7B

Decreased expression (250):
E2F2, USP7, CASP10, PRDX2, S100P, GLUL, IPO5, YME1L1, PGAM1, HACD3, GNA11, ITGA6, IFRD2, SLC39A6, NELL2, ALDH1A2, SRSF10, ENO2, SVIL, UAP1, KIF5B, NQO2, SELENOT, CALD1, CRY1,
CXCL3, ANXA3, TPM4, CPVL, SRSF1, AGAP1, CCNA2, CPE, TIMP3, GAPDH, RCHY1, VSIG4, EIF4G1, MYO5C, CARMIL1, FRS2, CLEC2B, GTPBP8, NNT, SUB1, CCNB1, BMI1, TMEM158, CCL8, ATAD2,
KLHL23, TYMS, CITED2, COPS4, CAV1, SRSF7, DBF4, CXCL11, PBK, ID2, CHST2, SRP72, SLC1A3, PLA2G2A, BRD2, ODC1, CSNK1A1, SLCO4A1, CDA, SDC2, MMP12, PODXL, CCND2, RRM2, EXOC5,
PAXIP1, PCNA, AIM2, CTSZ, XIC, CCL14, ANP32A, COMMD3, HMGB1, RAB5C, MRPL3, TMEM106C, PPP4R3A, AGPAT5, ZDHHC6, KIF23, CXCL1, TMEM230, CAPRIN1, SLC39A14, ASNS, USP34, CLEC5A, WT1, IGFBP1,
ZWILCH, DLG1, GSPT1, C4BPB, NDUFB6, NVL, ELP1, CDCA3, SDHAF3, AURKB, ENOPH1, MECOM, MAPK14, APOC3, GPR88, TAF9B, APOBEC3A, YEATS4, CDC42, ST18, CDKN3, PCSK1, SPRY1, BAG2, NAA15,
AKR1C3, CEACAM6, SLC38A1, CCDC86, COMMD10, INSM1, SCD, CUX1, ITPR3, NUP205, MBNL3, NBPF10, TOMM22, RHOA, PSMA3, LRP5, EML4, KIF14, MERTK, PSRC1, PPAT, MED21, THAP9-AS1, PGGHG, MED1,
CD2, PDSS1, SLC2A5, PDCD10, SPC25, TFAM, ITM2A, ANGPT2, NOL11, SET, ZC3HAV1, SPAG5, MCM3AP-AS1, DHRS2, AMDHD2, HK2, GDE1, S100A9, DLGAP5, TXNIP, RSU1, RNF14, MARCHF7, NDC80, FAM120A,
ME2, GLO1, CITED1, TMEM135, MRS2, LPAR6, ENSA, IFNG, TFDP1, SELENOF, RPS6KA5, SELENOP, ARMC1, TSPAN6, SSR1, CD163, ATP6V1B2, ORM1, TLE2, ALDH3A2, DNAJA1, FCGR2A, YIPF5, DDX39A, HSP90AA1,
KIF20A, FBXO5, UGP2, EEF1E1, PTTG1IP, ENPP1, ITGB1BP1, CAPZB, NIP7, NMD3, FASTKD3, ANKRD17, HACD1, TCERG1, STAM, ARHGEF3, TMEM126B, SON, SERPINB8, ELL2, RC3H2, MRPS30, CDC42SE1, APOA1, YOD1,
DCTN6, NFE2L2, FBXL5, ZMYND11, MTUS1, CD14, CRNKL1, GZMA, ENC1, HNRNPH3, EPCAM, PTGES3, AIMP1, PDPN, LCP2, RPS6KB1, PRTN3, ELAVL1, SCN3A, NUP54, HPCAL1, MAPKAPK5-AS1, TARS1, GCK, SRSF6
